Organism: Homo sapiens
Source: Harmonizome dataset CMAP Signatures of Differentially Expressed Genes for Small Molecules
Set type: small molecule perturbation
Association: gene-small molecule associations by differential expression of gene following small molecule perturbation
Measurement: gene expression by microarray

Increased expression (97):
ACTG2 AFF2 ANTXR1 AOX1 ARFGEF2 ARHGAP6 ARL4C ATP10A BEGAIN BICC1 BTD C1orf159 C22orf46P CASP4 CD79B CDC42BPA CEACAM4 CFAP45 CHRNE CLTA DAO DCLK2 DCT DHRS2 DSC2
DTNA EDRF1 EGFL7 EN2 FGF18 FHL1 FRAS1 FZR1 GABBR2 GNAZ GNG3 GSDME GSK3A H1-4 HBS1L HDAC5 HMHB1 HOXC5 HP1BP3 HYAL4 ICA1 ICAM2 IFI6 IFIT1 IFITM1
IFT122 IKZF1 INHBC ISG15 KRIT1 L3MBTL1 LOC157562 MAB21L1 MAPK10 MUC3B NBEAL2 NFATC1 NRP2 OAS1 PARP12 PDE6C PEG10 PHLPP2 PITX1 PLLP POU4F2 PPP5C RPL23AP53 RUNDC3A SAMD4A
SHFL SIRT3 SLC1A4 SLC39A9 SMTN SOX15 SRRT STX1A SYBU TAT TEX14 TMEM63A TRIM15 TTLL3 TUBA3C UNC119 UTRN WDR55 WDR59 WIZ ZNF639 ZYX

Decreased expression (98):
PRSS22, CHKB, TMEM51, ZNF675, ATG9A, GID4, C8ORF60, NUBPL, CNNM4, PADI2, ALKBH4, FAM110B, CENPO, ZNF696, ARNT2, TUT1, PLA2G15, LAX1, PLIN3, ZNF16, ZDHHC11, H2BC4, LSM14B, FOCAD, H2AC16,
GABPA, INPP5E, RAC3, INPPL1, RAB33B, HSPA2, NSD1, LOC390998, PLEK2, RCOR3, TGFBR3, RNF170, KRI1, GBF1, TRAPPC14, NALF2, IRAK4, GABRB2, YIPF5, WDR19, TGFBI, CHST10, NFKBIE, BAHCC1, CTAGE9,
CENPC, GLOD4, RNASEL, MRNIP, CLDN15, TMPRSS3, KLF7, H2BC10, DGKE, CHST8, LRP2, ZBED1, SIRT6, GPATCH2L, GMEB1, SLC12A5, CDK5RAP2, TRMT2A, CCDC85C, FAM169A, ITGA2, ZFHX2, PLEKHM2, H1-3, S100A6,
ZNF350, ZNF322P1, PRRG2, NR1H3, H3C8, XYLT2, BRAF, ATAD3A, ZC3H3, CNR2, CCNL2, NLRX1, VAV1, SARS2, GTF3C5, SHPK, SLC2A6, ITPKB, PIGA, IFT70A, MAP3K20, MICALL2, NR1H2

Gene list: prednisolone-5526
